Up-regulated Genes In The Heart Of Dox Treated FRDAkd Vs WT Mice At 20 Wk GSE98790
Homo sapiens, Enrichr library HDSigDB Human 2021

Study: GSE98790
Set type: gene signatures collected for Huntington's disease research
Resource: https://www.hdinhd.org/

Genes (296):
AKR1B15, PAMR1, NCF4, ARPC5, TLR2, GPNMB, LRP12, RBMS3, PSMD14, ADAMTS2, P2RY6, CBR3, FCGR2A, ICAM1, PACRG, CHSY1, GNG2, APOE, NACAD, USP41P, SLC15A3, STBD1, CYBA, ATP6AP2, OASL2P,
MTHFD2, MMP14, MMP23B, C4A, PMM1, SLC66A3, PHLDA3, AEBP1, ANXA5, HMGN3, HEXB, C1QA, COL14A1, AUP1, MRC1, CTSZ, HVCN1, TRIQK, ATF4, CCL8, RAB32, ANTXR1, C1QB, SPG21, EDNRB,
ASAH1, CD86, NUBP1, SELPLG, PROS1, CYTIP, MFAP2, NME1, ACTB, CXCL2, SVEP1, PLAC8, VCAM1, CFP, ALOX5AP, VSIG4, SRD5A3, MFSD1, GARS1, ACER3, IFI30, EIF1AX, ECM1, ARRDC4, UNC93B1,
PSIP1, SH3PXD2B, ZYX, ANXA3, CCL4, INHBA, PRKCB, PPP1R15A, SIRPA, VIM, ASNS, TBXAS1, LAPTM5, NCKAP1L, RAB8B, HTATIP2, S100A6, P2RY13, PSAT1, TRIB3, DAB2, MFAP5, SHISA5, SFRP2, SCARA3,
CDKN1A, EVI5, HMGN5, PHGDH, PTPN6, CCL23, SASH3, UAP1L1, AKR1B10, FCN1, SEMA3F, SRPX, ARPC1B, G6PD, PLD4, SLA, SH3BGRL, CCL4L1, SIRPB1, HFE, SLC7A3, SDCBP, GDF15, ST6GAL1, FCGR3B,
CD52, TUBB2A, OSMR, NEDD9, FCGR3A, SIRPG, VASN, WLS, SLC48A1, CHCHD6, CORO1A, EMP3, LHFPL2, TGFBR2, RASSF5, PGAM4, SKAP2, IFITM3, LAMP2, MARCKS, ARL11, SLC6A9, CLEC4A, FAAP20, LPXN,
COX6A1, SERPING1, TIMMDC1, SPON2, FCN2, AIF1, IGF1, SPARC, GNPTG, BTK, EMP1, RAP1BL, TUBB2B, ARL6, FOLR3, AHNAK2, CYB5R1, TNXA, STAB1, TIMP1, CCL2, B2M, CORO1B, MAGED2, SLC7A5,
FPR2, LCP1, DPP7, CLBA1, FPR3, C2, EIF4A1, FCGR2B, TYROBP, ARHGAP30, EPDR1, SOAT1, LGMN, FOLR2, GRN, CTSB, LY86, LY6E, USP18, C1QC, FXYD5, KCNK6, WT1, EGR1, CAPG,
LOXL1, LGALS3BP, FSTL1, PCOLCE, NFKBIZ, FCGR2C, SH3BP2, EIF1AY, TGFBR1, RHOC, TMEM100, SERPINA3, GMFG, MEOX1, SARS1, CCN4, SRXN1, CCL4L2, CXCL1, SAT1, SERPINB6, ATP6V1H, STK17B, THBS2, FLNA,
COTL1, CD44, MS4A7, MYO1F, CTSS, LYZ, LAT2, LGALS3, BLVRB, CTSA, CXCL16, DCN, SLC11A1, AXL, PLD3, SH3BGRL3, RAP1B, MS4A6A, LITAF, BIN1, C4B, HLA-DMB, HEXA, CMTM3, CD68,
TIMM8A, IFITM1, CHAC1, ATF5, CTSH, BGN, CSTB, CASP1, MS4A6E, TMSB10, CLEC4D, PGAM1, MMP2, TREM2, CD82, ARL6IP1, EGFR, MAN2B1, HMOX1, PMP22, LMNA, TNXB, SLAMF9, SERPINF1, NUPR1,
MLLT11, ALDH18A1, SLC40A1, ADGRE1, GUSB, CXCL3, SNX10, CAVIN3, IFITM2, CCL15, SAMD9L, CYTH3, TLR7, TF, APOD, VAT1, C4B_2, CD84, CLEC6A, NME5, PIP4K2A
